Organism: Homo sapiens
Source: Harmonizome dataset Carcinogenome Chemical Perturbation Carcinogenicity Signatures
Set type: small molecule perturbation
Association: gene-small molecule perturbation associations by differential expression of gene following small molecule perturbation
Measurement: gene expression by L1000 assay

Increased expression (25):
UBQLN2 BACE2 STIMATE CYCS MLLT11 CSK MAP7 DYRK3 CHN1 GPATCH8 AMDHD2 VAV3 GARRE1 TBXA2R TBP HLA-DRA TPD52L2 FTO CDC45 TEX10 COQ3 TIMM22 CCL2 SOCS2 FKBP14

Decreased expression (14):
GNAS VAT1 IARS2 WASHC4 SLC35F2 COG2 FBXL12 FGFR4 RALA CCNB1 ST6GALNAC2 OXA1L PORCN INPPL1

Set: CRCGN014_HEPG2_3H:F10
methyl (z)-2-(dimethylamino)-n-((methylcarbamoyl)oxy)-2-oxoethanimidothioate 20.07 um perturbation at 3 h in HEPG2 (Carcinogenome)
